Organism: Homo sapiens
Source: Harmonizome dataset LINCS L1000 CMAP Signatures of Differentially Expressed Genes for Small Molecules
Set type: small molecule perturbation
Association: gene-small molecule associations by differential expression of gene following small molecule perturbation
Measurement: gene expression by L1000 assay

Increased expression (34):
HMOX1, F13A1, H2BC9, LMNA, SLC6A8, S100A12, CLDN8, ENPP2, SLC3A1, H2AC8, SESN1, H2BC5, MAGEA3, MAGEA6, NELL2, GADD45A, GAL, CA2, H2AC6, H1-2, S100A9, H2BC8, H2BC12L, PDLIM4, CHI3L1,
HOMER3, ABAT, H2BC21, 1060P11.3, FOSL1, ANPEP, P3H2, PCK1, H2BC4

Decreased expression (52):
CADM1, IFIT1, RRM2, IFI44L, GINS1, HPRT1, DNAJB1, HADH, MELK, KIF18B, FANCI, TMPO, MTHFD2, EIF1AX, CHEK2, BARD1, UBE2C, ATAD2, MAD2L1, MYH10, SPC25, CDK1, KIF2C, BRCA1, PBK,
DLGAP5, FBXO5, FEN1, E2F8, ADH1B, CCNE2, KIF15, NUSAP1, TOP2A, MCM10, USP1, AURKB, SMC2, MBP, DSCC1, KIF11, HSPA1A, MKI67, CENPU, RAD51, ZWINT, TXNDC9, RAD51AP1, DTL, G3BP1,
CENPA, NUCKS1

Gene set: BRD-K79759585_-666_MCF7_24.0_h_10.0_um
